# MLN4924

Organism: Homo sapiens
Source: Harmonizome dataset DeepCoverMOA Drug Mechanisms of Action
Set type: drug perturbation
Association: gene-small molecule associations by differential expression of gene following small molecule perturbation
Measurement: protein expression by mass spectrometry

High expression (98):
- NR4A1 (nuclear receptor subfamily 4 group A member 1)
- LRRC58 (leucine rich repeat containing 58)
- CDKN1B (cyclin dependent kinase inhibitor 1B)
- OSGIN1 (oxidative stress induced growth inhibitor 1)
- CDKN1A (cyclin dependent kinase inhibitor 1A)
- WSB1 (WD repeat and SOCS box containing 1)
- SERPINE1 (serpin family E member 1)
- CDC25A (cell division cycle 25A)
- CCNE1 (cyclin E1)
- NFE2L2 (NFE2 like bZIP transcription factor 2)
- JUN (Jun proto-oncogene, AP-1 transcription factor subunit)
- CCND3 (cyclin D3)
- KLHL15 (kelch like family member 15)
- ZBTB5 (zinc finger and BTB domain containing 5)
- MAGEA12 (MAGE family member A12)
- NR4A2 (nuclear receptor subfamily 4 group A member 2)
- TAGLN (transgelin)
- CCNE2 (cyclin E2)
- SPOP (speckle type BTB/POZ protein)
- MORF4L2 (mortality factor 4 like 2)
- BAHD1 (bromo adjacent homology domain containing 1)
- ATF3 (activating transcription factor 3)
- MAP2 (microtubule associated protein 2)
- FOSB (FosB proto-oncogene, AP-1 transcription factor subunit)
- DEDD (death effector domain containing)
- MAFF (MAF bZIP transcription factor F)
- HMOX1 (heme oxygenase 1)
- SLC2A3 (solute carrier family 2 member 3)
- APPBP2 (amyloid beta precursor protein binding protein 2)
- BTBD10 (BTB domain containing 10)
- TNFSF9 (TNF superfamily member 9)
- GLUL (glutamate-ammonia ligase)
- PLAUR (plasminogen activator, urokinase receptor)
- DTL (denticleless E3 ubiquitin protein ligase adapter)
- CCND1 (cyclin D1)
- ETS1 (ETS proto-oncogene 1, transcription factor)
- TNFRSF10D (TNF receptor superfamily member 10d)
- FYTTD1 (forty-two-three domain containing 1)
- RASSF3 (Ras association domain family member 3)
- CCN2 (cellular communication network factor 2)
- GPATCH3 (G-patch domain containing 3)
- PER1 (period circadian regulator 1)
- KCTD10 (potassium channel tetramerization domain containing 10)
- KCTD13 (potassium channel tetramerization domain containing 13)
- CLU (clusterin)
- KLF5 (KLF transcription factor 5)
- FOSL2 (FOS like 2, AP-1 transcription factor subunit)
- WSB2 (WD repeat and SOCS box containing 2)
- KCTD9 (potassium channel tetramerization domain containing 9)
- NUSAP1 (nucleolar and spindle associated protein 1)
- MORF4L1 (mortality factor 4 like 1)
- SRXN1 (sulfiredoxin 1)
- FBXO3 (F-box protein 3)
- DUSP14 (dual specificity phosphatase 14)
- KLHL21 (kelch like family member 21)
- TUFT1 (tuftelin 1)
- CYP4F11 (cytochrome P450 family 4 subfamily F member 11)
- DCAF15 (DDB1 and CUL4 associated factor 15)
- KDM5C (lysine demethylase 5C)
- CRYBG2 (crystallin beta-gamma domain containing 2)
- KBTBD4 (kelch repeat and BTB domain containing 4)
- CRY1 (cryptochrome circadian regulator 1)
- ASB7 (ankyrin repeat and SOCS box containing 7)
- KDM5D (lysine demethylase 5D)
- ARMC5 (armadillo repeat containing 5)
- TRPC4AP (transient receptor potential cation channel subfamily C member 4 associated protein)
- KDM4A (lysine demethylase 4A)
- KDM3A (lysine demethylase 3A)
- CCN1 (cellular communication network factor 1)
- SMTN (smoothelin)
- PFKFB3 (6-phosphofructo-2-kinase/fructose-2,6-biphosphatase 3)
- CTNNB1 (catenin beta 1)
- IP6K2 (inositol hexakisphosphate kinase 2)
- ETNK1 (ethanolamine kinase 1)
- WEE1 (WEE1 G2 checkpoint kinase)
- PLAU (plasminogen activator, urokinase)
- SCAND1 (SCAN domain containing 1)
- PHF1 (PHD finger protein 1)
- BRD2 (bromodomain containing 2)
- ESCO2 (establishment of sister chromatid cohesion N-acetyltransferase 2)
- MAP1LC3B2 (microtubule associated protein 1 light chain 3 beta 2)
- FBXO11 (F-box protein 11)
- KMT2C (lysine methyltransferase 2C)
- FAS (Fas cell surface death receptor)
- CDT1 (chromatin licensing and DNA replication factor 1)
- PDCD4 (programmed cell death 4)
- FBXO28 (F-box protein 28)
- KLHL7 (kelch like family member 7)
- KLHL9 (kelch like family member 9)
- SUV39H1 (SUV39H1 histone lysine methyltransferase)
- POLR2A (RNA polymerase II subunit A)
- TP53 (tumor protein p53)
- KLHL13 (kelch like family member 13)
- SERPINB5 (serpin family B member 5)
- SKP2 (S-phase kinase associated protein 2)
- MDM2 (MDM2 proto-oncogene)
- CRY2 (cryptochrome circadian regulator 2)
- TRIB1 (tribbles pseudokinase 1)

Low expression (99):
RNF146, TIGD5, GRAMD2A, KRT222, STMN3, LENG9, CDCA4, ODC1, TESC, CHPF, AP5B1, IRF5, SORT1, RTL6, NEDD8, SOX12, CDKN3, KIF18B, LRP5, CDCA7, MTMR4, MT2A, TMEM132A, TMEM184A, EREG,
FAM193A, ZNF580, GAS6, G2E3, MMP15, ONECUT2, RTN4R, UNC13D, PJA2, ALDH3B1, AKAP12, PIMREG, SPPL2B, COL6A1, VWA1, SLC29A2, MLPH, ZNF618, N4BP1, XXYLT1, DGKQ, REX1BD, SLC7A2, PHLDA1, TTLL4,
SAPCD2, RGS3, RHBDF2, ADAM19, MPG, ARRDC1, DTX3L, CHURC1, DEPDC1, GRK6, GPC1, SGO2, MRTFA, DALRD3, ZMYND19, OGFRL1, RTL8C, PLEKHJ1, BRCA2, MUTYH, PKN3, ANTXR1, IER5L, TPGS1, DTD2,
PLXNA3, TSPAN4, MEX3C, CCDC170, FBXL6, RETREG1, ERVMER34-1, GRHL1, DAG1, ODAD2, HDAC4, APBB2, RNF216, PEX7, C8orf33, DZIP3, CFAP97, ONECUT3, NEIL3, CLDN3, SLC38A2, AXL, NTSR1, NEIL1

Link: https://pubchem.ncbi.nlm.nih.gov/compound/16720766
